Organism: Homo sapiens
Source: Enrichr library LINCS L1000 Chem Pert Consensus Sigs
Set type: genes differentially expressed after treatment with a drug or compound
Resource: https://maayanlab.cloud/sigcom-lincs/#/Download

Up-regulated or higher (244):
ITGB3, CACNA1A, SPATA20, ERAP2, RNASE3, FGR, PDZRN3, NACC2, RGCC, FCN1, SLC22A4, COX15, GNL3, LOXL2, HLTF, FAM171A1, CHST11, SOX9, FOXC1, CXCL1, ENO1, GDI2, PPP3CA, BPHL, ALDH1A3,
SLC14A1, PI3, UNC13B, PKM, CENPF, CCL5, COCH, TOMM20, PPP1R11, WNT5A, SLC44A4, LPP, TBX3, MT1X, COLEC12, F3, MINK1, TUBB4B, EPHA4, BCL3, PDLIM4, AMD1, CXADR, STOM, DAZAP2,
BHLHE41, PGAP3, PKIG, WWOX, SVIL, DRC9, PER1, ALDH6A1, PER3, FAIM, PLP1, SLC4A4, TRIB2, IMPDH2, SLC25A12, DLX2, HSP90AA1, MBTPS1, CSGALNACT1, TMEM164, FOSB, SERPINI1, SEC14L2, PFKP, PSMD10,
SNCA, ZNF266, EIF3L, IRS2, TFDP2, EFNB2, NQO1, BCL2A1, ZNF395, CDC25B, CHST2, MT2A, CD177, HEY1, ASTN2, DHRS9, RNF167, DHTKD1, RFNG, IRF1, TRMT5, NPIPA1, ATP5MC2, EIF3E, EYA2,
MEIS2, CXCL5, NCOA1, TKTL1, NR2F1, PRPS1, PMP2, ADI1, TTC3, MSMB, XPO7, GNAL, CDCA4, APOO, CXCL8, BASP1, ASPM, WWTR1, PCGF2, ARHGAP32, GGA1, ARG1, PRKCA, MYCL, GPC4,
NCAM1, PLOD2, KIF1C, PLEKHB1, LTBP1, PITPNC1, PRAME, DCTN2, C1QBP, FOSL2, COL9A3, IVNS1ABP, KLRC3, DMXL1, NMB, LEF1, CHL1, NEBL, C5AR1, R3HDM2, COL4A5, HMGN2, CSF2RB, TSPO, BLM,
CXCL3, ODC1, LRP4, CBX7, NONO, TNFAIP2, ALAD, ZIC1, EIF5A, OLFM4, RGS1, SAT1, IL2RB, COL7A1, SLC2A3, ATXN1, TYRP1, MICALL1, MAN1C1, PPP1R13B, CXCL2, PDE8B, FKBP1A, YKT6, AK4,
MMP12, WNT5B, RPS5, TREM1, LCN2, PRUNE2, IDH2, RGS20, ZBTB16, KYNU, PLBD1, PLCB3, F8, HUWE1, STEAP1, PHB2, FOXG1, GPM6B, RCN1, LTF, CS, SPARC, GREB1, SORBS1, SERPINB6,
PCYOX1L, NRN1, FZD5, HLA-B, CD74, CETN2, CRELD2, UBE2C, GAD1, CD9, MAPK1, NAV2, SATB2, KDM3A, TUBB2A, LRIG1, MRPL40, KLK3, ARHGAP6, SPRY2, IGFBP5, RBBP4, COG7, HAT1, MICAL1,
ARPP19, CLCN3, TARBP1, MARCKSL1, CKB, IFRD2, EIF4B, MDK, QPCT, COL9A2, FRAT2, PCBP2, TNC, TNFAIP3, PDE4D, STC1, CYP46A1, KLK11, IGLL1

Down-regulated or lower (245):
ABCB1, ACTA1, ADGRF5, ADGRG2, ADH1B, AEBP1, AGT, AGTR1, ALB, ALDH1A1, ALOX5, AMIGO2, ANXA4, ANXA5, AP5M1, APOH, AREG, ARNT2, ASPN, ASS1, AXL, BEX1, BHMT2, BICC1, BTBD3,
C1QA, C1QB, C1S, C3, C4BPA, C4BPB, C7, CA2, CALHM2, CAVIN3, CCN1, CD200, CD55, CDH11, CDS1, CEBPA, CFD, CFH, CHAC1, CHGB, CHN2, CILP, CLIC4, CLIC5, CNIH1,
COL10A1, COL14A1, COL4A3, COLEC11, COMP, COX7A1, CPB1, CPVL, CRP, CYB5R2, DCN, DCPH1, DKK1, DNAJA3, DPYSL2, DSE, DTX4, DUSP11, DUSP5, ECI1, ECM1, EEF1A2, ELK3, ENPP1, ENPP2,
EPB41L3, ESR1, EXT1, F2RL1, FAM3C, FAP, FBLN1, FGA, FGB, FGD6, FGFR2, FGG, FILIP1L, FRZB, FUT1, FXYD5, FZD6, GAB2, GALNT3, GAS6, GC, GCH1, GLS, GNA15, GOLT1B,
HOXC6, HPGD, HSD17B2, HSPB8, HTR2B, IGF1, IGFBP4, IGFBP6, IL32, INSR, ISG15, ITGBL1, ITPR3, KCNK3, KRT18, KRT19, KRT23, KRT7, LBP, LGALS3BP, LGALS4, LSM5, LUM, LY6E, LY96,
MAP7, MBP, MEST, MET, MFAP4, MFAP5, MGAT2, MMP2, MTCL1, MX1, MXRA5, MXRA7, MYL2, MYO1B, MYRF, NARS2, NDNF, NFKBIE, NIT1, NNMT, NPTX2, NUPR1, OLFM1, OLFML3, OPN3,
OSBPL10, PAK1, PAWR, PCSK6, PDLIM5, PEG10, PELI1, PELO, PFDN4, PHACTR2, PID1, PLA1A, PLAAT3, PLAC8, PLIN2, PLPP2, PON3, PPL, PPP1R17, PRSS8, PSG5, PTGIS, PTPN13, PTPN3, PTS,
PVALB, RAPGEF5, RARRES2, RBBP8, RBP1, RCAN2, RECK, RFTN1, RGS16, RNASE1, RND3, RNF115, RTN2, RUFY3, S100A8, SCGB1D2, SCGB2A1, SCGB2A2, SDC1, SELENOP, SERPINA1, SERPINA5, SERPINB9, SERPINF1, SERPING1,
SGCE, SH2B2, SLC19A2, SLC1A1, SLC20A1, SLC30A1, SLC35D1, SLC38A1, SLC3A2, SLCO4A1, SLPI, SNAI2, SPINK1, SPON1, SPON2, SRD5A1, ST6GALNAC5, STAB1, SVEP1, TACSTD2, TAGLN, TENT4A, THBS1, THBS2, THY1,
TIMM9, TIMP1, TIMP2, TIMP3, TM4SF4, TMEM176B, TMEM70, TMSB15A, TNNC1, TNNT1, TPD52L1, TRIB3, TSPAN13, TTR, TXNDC9, VPS4B, VTCN1, ZBTB20, ZDHHC13, ZFPM2

Gene set: PF-04620110
